Organism: Homo sapiens
Source: Enrichr library RummaGEO DrugPerturbations 2025
Set type: genes differentially expressed after treatment with a drug or compound
Resource: https://rummageo.com/

Up-regulated or higher (357):
CCDC152, PSMB8, NAPRT, ENC1, C1orf94, HOXB6, COLGALT2, HOXB7, PLEKHS1, PCNA, PALM3, HDAC9, HNRNPH1, GABRA5, NONO, TMEM132B, TYRO3, H2AX, ALKBH2, RANGAP1, EOMES, CKB, CRIP2, PROB1, NLGN1,
SRP9, SMC3, CDH24, ANKRD35, SUZ12, DPYSL3, GSTO2, TRDMT1, GNPDA1, SYNE2, HRNR, PARP1, SOCS4, HNRNPF, P2RY6, HNRNPA3, RAB3GAP2, EIF1AY, FAM20C, NCAPH, NLRP2, ZNF260, AFG2A, ANK1, NRG1,
ASIC1, CLDN23, PUF60, TMSB15B, UTY, TAFA5, HOXC4, SCN1A, CHTF18, ANGPTL1, RTTN, E2F8, GLUL, KRT75, FZD8, RFC2, DLL3, ADAMTSL3, MEIS2, RPS4Y1, LMNB1, SAPCD2, LRRC61, DHFR, PSIP1,
TAF1C, ARHGAP36, NELFCD, HAUS6, MSI2, FANCA, LBR, LIFR, TSPAN5, PTCHD1, HLA-A, COL9A2, SMAD1, PSRC1, KIF15, NTNG2, SSRP1, C21orf58, NCAN, CAPRIN2, FABP7, SALL1, ANGPT2, MACF1, OLIG1,
CMTM5, VPS37B, RTKN2, DENND11, MCUB, CDK1, PCDH1, CNMD, TAF9B, NACC2, OLFM1, LTF, DDX11, EWSR1, SNX5, NR2E1, ZNF229, TMT1B, MCM3, FUT9, ESCO2, GINS1, NASP, FOXB1, TSHZ1,
HOXD3, NEMP1, PCDHGB5, NUDT21, SEL1L3, FAM184B, HECA, CENPV, CA12, PPT1, ILF3, FERMT1, FSD1, SPC25, SPRY4, HLA-F, RAB33B, NSD2, CHAF1A, ZC3H4, CAPN9, RFC5, IRS2, CNDP2, ARAP3,
RNF128, MRPS30, SCARA3, CFI, POLD1, PCDHGA9, SLC32A1, LRP6, QNG1, TEDC1, CDK11A, FANCI, SIPA1L3, CCDC88A, HOPX, SGO1, TACR1, TIMELESS, PM20D2, CTSF, CBLN4, GADD45G, ZFY, KHSRP, HNRNPH3,
SP8, IL33, ATG16L2, SUV39H1, POLE, FAM24B, H1-0, LRATD1, BRCA1, DNMT1, ADD2, FGF5, KIF11, PTPRE, MIS18BP1, ADGRE5, ZNF703, TOP1, NNAT, MMP15, COL20A1, TMSB4Y, MOXD1, MYO5B, LHX2,
DMRTA2, ARHGEF6, CNIH3, TKTL1, CPNE4, KIF4A, GPSM2, KHDRBS3, ZNF736, KIF14, NFE2L3, DPF3, SLC25A15, PFAS, ZFP3, EFHD2, SKA2, TELO2, PPM1G, HELLS, ARX, OTOS, ACSS1, ARL6IP6, XRCC2,
KLHDC8A, RBMX, FEZF2, KCND3, PRDM16, CAMK2N1, HRH2, SUPT16H, BMAL2, CENPA, RAD51D, ITGA7, SFPQ, DOK5, SSX2IP, SHROOM4, TNFRSF1B, GRIK3, ETV1, FEZF1, XKRX, CKAP5, IGSF11, PROC, NES,
MCM7, PPP1CB, HEPACAM, GRIP2, PLCE1, OIP5, PEG3, E2F7, USP9Y, RDX, PTCH2, NEUROG2, PHLDA1, MSH5, ERI1, C6orf15, PDLIM4, CES1, MCM5, COBL, NLRP4, ZNF528, SOX8, RBM20, DRC4,
MAP4K4, DDO, HLA-DQA1, NECTIN1, DDX3Y, OLIG2, TMEM132D, ACTN2, MDGA1, FEN1, MCM4, KCNJ10, MCM8, SCN4B, HNRNPU, CRHBP, ABAT, HNRNPUL1, DEK, CENPM, E2F1, BATF3, NUSAP1, DOT1L, LRRN3,
PKN3, TNNC1, KIF24, KDM5D, JPT2, EML1, OTX1, EML6, HIVEP3, KCNAB3, GTSE1, TNPO3, GINS2, ASF1B, ZBTB18, DARS1, IGSF9, MICALL2, EZH2, SLCO5A1, SRI, PHF19, MXD3, HOXB5, DNM3,
ESPL1, PIPOX, GRIA2, VEZF1, TP53, PCDHGC3, OSBPL6, CIITA, GPRIN1, ZNF492, HBEGF, GFAP, NKAPL, FANCD2, FGD3, HMGB1, HOXA3, CENPF, ITPRIPL1, CDCP1, H2AZ2, NCAPD2, KCNH2, HOXB3, EMX1,
LRRCC1, RECQL4, GPAM, ZWINT, MFAP5, BUB1, MPHOSPH9

Down-regulated or lower (1326):
MAGED4, DDHD2, USP34, NECTIN2, SEPTIN6, PAX9, DUSP3, AP2A1, BAIAP2L1, ADCY5, ACVRL1, GCNT4, SERTAD2, SLC38A1, PLEKHA1, H6PD, ATP7B, IMPACT, NUS1, RIOX2, SGCA, LRIG3, SRC, ICAM5, CUL5,
FBXO27, ANKRD11, DNAJC3, SULF2, CALR, SUPT6H, APLP2, IL1RAP, AP1S1, CEBPD, SAMD5, OSBPL9, PALM, TOM1, DNAJC4, RAB9A, SLC38A6, CD4, GALNT10, CHRNA6, GNS, RUSC2, IL4R, SCAMP3, TIMM17B,
PUDP, MECOM, MFAP3, VIT, RUNX3, SLC35H1, LMF1, ZDHHC5, PKDCC, CLTCL1, SLC41A3, BET1, ZNF583, LASP1NB, SMG8, PCNX4, HCFC2, ANKH, POTEE, SCG5, PCDHA1, CNTN4, HSBP1L1, RHOD, COPB2,
EIF2S3B, GPR85, LAMP1, PIGP, ERMP1, TNFAIP6, IREB2, SHF, ARCN1, SLC46A3, THY1, ARMCX3, PCDHB3, PPP3CA, COL16A1, MFAP4, MGP, BBLN, SPRYD3, COPZ2, KLF12, LRP10, STK24, ATP6V1G1, KATNAL2,
GPCPD1, DACT3, SLC3A2, SMIM29, PDZRN3, FHIP2B, SERPINF1, LDB2, CAVIN2, ZNF697, DNAJB14, PPP2R5C, PTGES, CHIC1, SLC8B1, TSPYL2, TM9SF4, NELL2, ERC1, RBM7, CISH, BAD, CISD2, HCN2, TLDC2,
SWI5, PINK1, C14orf39, MARVELD1, COL6A5, PRKAR1A, KLHL29, RNF152, MAFG, KCTD11, MAFK, ITIH5, BLOC1S4, DGCR6L, EID1, EDNRA, RAB18, KIFAP3, ARHGEF7, INPP1, TMED1, FABP4, MTCH1, MRPL34, TSPAN4,
SUSD1, FXYD1, UNC119, TMEM109, MARK4, ATP6V0A4, CDH23, VASN, DOCK10, GPNMB, KCNV1, ATP7A, DAB2, ZBTB34, ZBTB38, VPS39, P4HA1, BBOF1, ALG3, GGT5, SCUBE2, SMIM14, SLC30A1, BARX1, MEIS3,
BCL11B, FAM89A, TJP3, PANX1, PERP, HSP90B1, OCIAD1, SCG2, FMNL1, COMMD8, CYB5R1, STAM, ANO2, PSAT1, ZNF322, RNFT1, AP2S1, TBC1D9B, MAN2A1, TTC3, EIF1AX, SLC7A2, ST6GALNAC6, KCNMB4, RRBP1,
ATP6V0A1, CRABP2, EMC7, UVRAG, UGGT2, FBXO6, TLR6, PWWP2B, SBDS, CLCC1, PLAGL1, SOBP, PPM1H, PLA2G15, CACNA2D3, MISO1, MAPK9, DIABLO, LUM, PCDH18, ABLIM1, TMED2, FBLN2, PPIL4, SENP6,
ATP6AP1, EGFL7, NPC2, CLTB, FOXP1, ZER1, KDM5B, TMEM192, GYPC, CERCAM, APP, ARHGEF11, TOB2, MAB21L2, GRAMD2B, PIK3R3, TRAPPC2, SHISA5, TUB, SMARCA2, COL5A2, TMEM38B, CCL20, PRDX4, SMAD3,
CXCL12, UXS1, GSTM1, ATP10D, GREM1, TMED10, SH3PXD2A, CHCHD7, STAT6, PCDHGB6, PLCD4, KDM6A, CCDC126, ATP6V1F, LACC1, FAM162A, CAPN1, ETNK2, EBF3, SCYL1, PEX11B, GLG1, ANKRD13C, ATP6V0C, ERLN,
YPEL5, KCNK4, VEGFC, BTN2A1, RAB3IL1, RREB1, NCK2, CLDN16, SYAP1, MMP28, SH3TC1, NCAM2, HDAC11, CDK16, UBE2A, L3MBTL3, TNFRSF10B, PCYOX1, AMFR, EIF2S3, SMAD7, TTC7B, TBC1D4, HOMER2, DEXI,
PAFAH1B1, SLFN5, WIPI2, PPIB, TMEM179B, NOTCH2, MMAB, CPNE3, KCND1, SLC50A1, ZNF654, GLT8D2, LRRC41, OAZ2, TMEM204, TESK1, ZDHHC24, MICAL2, PIK3C3, SAR1A, PAQR7, MAX, NWD2, HSCB, PPA2,
CLMP, PREB, TRPC4AP, QPRT, PRKX, SYTL3, ETV3, TTC9C, SYN2, SBNO1, SNX30, GSTA4, SQOR, DDX18, SMAD2, WNT5A, XYLT2, ANXA6, P4HB, RNASEH2A, TTC17, TBL1X, FUCA2, TREM1, PI4K2A,
RAB27B, PLXDC2, C1orf122, XBP1, LCN9, SPINK5, PRLR, MAN2B1, FAM174A, MAN2B2, SAMTOR, ANGPTL2, IGF1R, DCAF10, AVPI1, VAT1, RNF19B, SFXN4, LGR4, PRKCH, RNASEK, LIMK2, APOE, GNB4, TMED3,
PHLDB2, ITGA11, APCDD1L, MOGAT1, FNDC3B, FAM171A1, CTDSP1, MACO1, MYLIP, RNF103, EFNA4, NDRG1, BIN1, CPE, KLHL5, TBKBP1, ZFAND1, DDRGK1, ESM1, HEPH, SLC9A1, ACOT9, APBA1, SLC38A10, ALG13,
ENTPD5, CYGB, NDN, RNF170, NKAP, COL21A1, RAB4A, SLC44A2, ABCC10, UBXN4, COL1A2, PCDHA4, MLIP, ISCU, MSRB2, ST13, SSPN, PHF23, CLCN5, CCDC117, TAMALIN, CFAP73, SIGMAR1, PYGL, TSG101,
PCDHB2, CYP2U1, GOLPH3, TMC6, PLXNB2, PDIA3, GOLGA3, MAGED1, CPZ, SLC16A4, ANTXR2, PRDM11, PPP3CB, GPC3, LAMA4, XXYLT1, C1orf53, PTH1R, ARHGEF10, IGF2, PCDHB9, PROSER2, DCTD, TMEM50A, SNU13,
RRAGB, TM2D1, ALG2, GRIN2D, SCARF2, TSPYL4, CREG1, TBC1D20, VSTM2L, POU5F1, ITPRIPL2, CXCL8, ZNF251, JUND, TAX1BP1, CES2, RGS1, SNX16, OPA3, NEURL1, NPIPB6, H2BC12, CACNA1C, SH3YL1, RUSF1,
TNFRSF21, SLC35A2, TIMP2, FHIP1B, PLS3, CHPF2, SCPEP1, DOK2, CLPTM1L, SERTAD4, TMF1, RILPL1, HSPA13, AAK1, AFF1, CILP2, LARP1, SHC1, MAGT1, AQP10, ARL4D, ZNF550, DNAJC12, COL4A5, ENPP2,
TSPYL1, GUCY1A1, B4GALT7, RNF187, TMEM200A, BDH2, AJM1, RNASET2, GABRA1, WARS2, SNAP23, SEMA3B, DECR1, VKORC1, MID2, EIF5A2, ADAM15, VAMP7, SH3KBP1, TNS3, ACKR3, TGOLN2, EVI5L, CEMIP2, P4HA3,
LIPM, CEMIP, SETD3, TMX4, RRAGC, STAT4, INPP5A, HHAT, STK32B, SVEP1, TMEM167A, CLEC11A, ARMC9, CNTN5, RRM2B, PLPPR2, UBE2B, CALCR, PSEN1, ERBB2, PGA4, TP53TG3F, PODNL1, ZBTB41, RARS2,
DTNBP1, NUDT9, FBXO38, MAP3K3, GPLD1, CHAC1, FOSL2, GFM1, TBCEL, PCDHB16, PTK7, EPHB4, ODF2L, SLC35F5, CCN3, CDH6, ADCK2, DNAJB9, IFNGR1, NSMCE3, EPB41L1, CRISPLD2, STIMATE, CDIPT, MBD4,
NEK9, VSTM4, CFH, SEC14L6, CIAPIN1, GPRC5C, C1orf52, MAGEH1, ZNF512B, RBMS3, SIMC1, IGF2BP1, ADGRF5, CASP7, ANKRD50, CERS2, ALDH2, TEX264, KIRREL3, NIPAL2, HACD4, TUG1, MON2, PIK3IP1, CYP1B1,
SEC62, ELOVL4, CLTC, TMEM219, COL8A2, DENND2C, RHOBTB3, SEC31A, ANTXR1, ADGRA2, LIN7A, PARD3B, GPR107, YTHDF1, TMEM41A, DVL1, WIPI1, BCORL1, TOLLIP, USP36, FBXO2, FAM149A, PPM1F, TMEM106B, RPN1,
ANXA11, STS, IL13RA1, PHF20L1, PDE8A, DNAJA2, PRR5, POFUT2, ZNF737, P3H2, FAT4, SUCLG1, PARD6G, YIPF3, MTMR6, GPX8, PABIR1, CDK15, SLC2A10, NHSL2, EPS8, TCF25, SCAMP2, BCL9L, KDM7A,
KLF6, PACS1, NFATC1, RC3H2, HIVEP2, MMP11, SURF4, TXNDC15, SSC5D, GPR27, NFAT5, FBXL4, POMK, CDH11, KIF16B, UNC13A, ZNF174, TWIST1, NUDT11, PPP2R5B, SERINC1, ADIPOR1, ELOF1, NDUFA13, NOL4L,
KPNA6, ZNF426, KLHL20, LPAR6, ADCY6, NBEA, BLVRB, SESN1, SHANK1, FAM3A, SEMA6B, RAB6A, KDM5C, PRNP, WDR11, FBXO31, PHAF1, SPATA20, DCTN5, TMEM254, RNF41, DSE, UBFD1, MYLK4, NKAIN2,
FTH1, CSGALNACT1, ARRB1, UBE2Q1, TXNDC11, SS18, EXT2, LAMA2, TM9SF2, GUCY1B1, CMKLR2, CALHM5, SKIL, RTN4RL1, CHD3, SCARB2, PLD3, ACTR10, SUGCT, CLN8, MKNK2, EVC, PGRMC2, MRS2, SPTAN1,
PDE3A, ARID3A, CERS6, LHX8, ATXN7L3, RAB40B, LHFPL6, ZNF415, ITPKC, APBB2, PM20D1, UBE2Z, HSD17B2, P3H4, PNKD, CYB561A3, CD99L2, GRN, RNF11, LRP12, PDXDC1, SERTM2, GINM1, SLC38A3, MMP24,
PCOLCE, SCFD1, ZMYND11, SLC22A4, YPEL2, GNB5, NBPF1, SUMF1, IGFBP4, CXCL1, PDGFRL, RGPD3, CHRDL2, SGCD, ARHGAP1, ZBED6, S1PR2, KIFC3, PABPC4L, SNTB1, HSPB7, RBM18, CALU, PTTG1IP, ABCD1,
MEF2D, EPHA5, TSPAN31, PPP6R1, ENTPD7, CTSD, NCOA7, OTUD5, GAS1, SHANK2, SLC61A1, VMP1, IFI27L2, SLC66A2, NOTCH3, KDM6B, FURIN, FZD1, GLP2R, INHBA, DHRS7, SGK1, BTF3L4, SPG21, SUMF2,
AMIGO2, GLRX, SAV1, LGMN, SMAD6, NCKAP5L, EAPP, CNNM1, DDB1, HTRA3, LPAR1, JCAD, PARP8, ZNF263, UFM1, PQBP1, ECPAS, CYLD, MOSPD1, RNASE1, NAB1, PLEKHH2, TMEM248, ATAD1, TNFRSF1A,
TMEM214, PEDS1, TMED9, SPSB1, SPECC1L, ZSCAN2, UBAC2, MTF2, TMEM26, URGCP, P3H3, IGFBP2, FYTTD1, USP47, PCDHB15, FNDC10, ABCC1, OTUD1, ZNG1A, SLC71A1, SDF2, GLB1, RPS4X, SPINT1, LMNB2,
P3H1, BCL2A1, SDF4, NKIRAS2, CSRNP2, BFAR, AHR, NPRL2, LDLRAP1, SH3D19, DAD1, PGAP4, MXRA8, PPARGC1A, CACNA2D4, ANKMY2, ARFGAP1, BICC1, GALNT2, RPS27L, RNF4, ELFN2, B3GNT9, MLF1, LONP2,
CTIF, CCNI, R3HDM2, GOLGA2, DNASE2, DNPEP, CYBRD1, ANAPC13, PDE4B, WDR45, SEMA3C, TMEM119, IRAG2, ERP44, PLPP6, KIAA2013, TXNRD3, SENP5, PANX2, PXDC1, KDM1A, MAVS, EMC10, TMEM100, PRRX2,
HGSNAT, FZD6, MANBA, SERINC3, LYSMD3, MAP1LC3A, ZNHIT1, ATOSB, PTPRN, ADIPOR2, DHRS2, CMAS, UBA1, UNC5C, CASK, FCGRT, LAPTM4A, PPP1R15A, SMIM10L2B, TMEM147, COG3, ELAPOR2, TMED7, SLC25A32, THBS3,
JTB, MPPE1, FLT1, NTMT1, CDC42BPA, ARHGAP28, SNX7, MARCHF8, ARHGAP35, GSTK1, MXD4, SELENOS, TRPM4, RPL35A, TRANK1, NDUFV3, NDFIP2, PCTP, CCL7, ATG2B, ZMAT3, GPX7, SERINC2, SIRAL2, CHID1,
B3GNT8, RARA, SDSL, POU6F2, GLT8D1, RAB22A, PNPLA4, PEBP4, MIEF2, SSR4, ROMO1, GABARAP, IFITM3, ACSL4, SLC43A1, SIX4, USP27X, CHLSN, ERGIC3, CCNG2, FAM32A, DOCK9, FLNC, FAH, SLC25A12,
MAP1LC3B, ZCCHC24, MGST2, CREBL2, TIMP1, RAB1A, SGSH, NUDT18, DOLK, SLC2A3, G3BP2, TAC1, BET1L, SMARCA1, PELI3, OS9, FKBP10, ERN1, MCFD2, DYNC2I1, KCNH1, DCN, HMCN1, CTSL, AP5B1,
SNX14, TCEAL9, PRRG1, RNF149, TPCN1, PPFIA3, ANGPT1, TADA2B, YIPF4, TRAM1, HSPA12B, UROS, ITPR1, CDC42BPB, IER5L, PTP4A1, FLRT2, TMEM59, MAGED2, FLNB, NKAIN4, SLC39A11, MBTPS1, ATP6V1G2, TMEM127,
FAM107B, MXRA5, C1S, ABL1, RIOK3, PIGT, RIC1, SPTLC3, TUSC3, SMPD1, MMP9, RETREG3, WDR25, HDHD3, GOLGB1, IBTK, RAP2B, EVI5, C14orf119, PDLIM1, SEMA4F, TOMM20, CLEC2A, NYNRIN, ADAMTS7,
TPT1, TOB1, SNRPN, PKIB, B3GALT6, TP53INP1, LRRFIP1, MMP14, PRKCD, ZNF275, WASF2, AFF3, EPAS1, YIPF2, PIAS1, MFAP2, BEX2, ATG13, SBF2, NFATC4, SELENOM, NCDN, KDELR1, BCAP31, ENOX1,
HOOK2, SCGB3A1, EMC3, GALNT11, TTR, COMMD6, MALRD1, GOLM2, ATOX1, JDP2, NXPE3, GOSR2, PPP1R13B, SDHA, ATP6V0D1, TMOD3, SIL1, TMBIM4, TENM2, SELPLG, LRFN2, PLPP4, RAB2B, RIN3, OLFML2B,
CCDC110, EBF1, FLII, TMEM74B, ABCA5, YIPF5, YAP1, ATG9A, DGKD, ZNF329, GRHPR, TMEM45A, AK1, TNMD, ADGRL2, IER3, PLCB1, GCC1, TVP23C-CDRT4, MGST3, GIT2, ARHGAP31, GZMA, OR7D2, ILRUN,
CTSA, PDXK, RABEP1, LANCL2, CPEB2, GOLGA8R, ZNF419, GLRB, PEAK1, HIPK3, NR1D1, ABHD13, CALM2, JAK1, HSPA5, PLOD3, PIP4K2C, ATXN7L3B, NUMB, AJAP1, IL18R1, LATS1, PLP1, CHPF, EFEMP1,
DYNC1I1, VPS41, ARMH4, SLC39A7, COBLL1, ACBD3, RCAN3, CUTA, IKBKE, SESN2, STX7, NUDCD3, PCDHA12, OFD1, MAFB, SPARC, APOO, RERGL, LGALSL, FKBP8, ITFG1, STX3, GRIPAP1, NUCB2, FAM8A1,
TRIP12, JADE3, USP9X, ARMCX2, NF1, ITM2C, GABARAPL1, HEXA, DIO2, HBP1, WFS1, HTR7, PIGZ, TIRAP, TRAF3, RBMS1, CLEC3A, RNF139, CCDC102A, STXBP3, ARMCX6, WBP1L, NTF4, ARMCX5-GPRASP2, GUCY1A2,
FNIP1, WTIP, TSKU, ZRANB1, DOP1A, USO1, FUNDC2, TMEM115, NBDY, PTGIS, BMP4, COPA, VKORC1L1, ZFHX3, FIBIN, BLCAP, THBS1, SLC39A13, HM13, SLC17A5, VSIG2, TK2, DSTYK, FUCA1, RBPMS2,
MICOS10-NBL1, AHDC1, PDE7B, SHC2, TRIB3, PRICKLE1, TMEM161A, RIMS1, TBC1D30, YWHAZ, PHLDB1, SULT4A1, CCPG1, CTBS, GEMIN8, RAB5B, DCAF5, SLC25A37, FARP1, MYO9A, OSTC, EBPL, SCOC, NHSL3, C1D,
ESYT2, BEST1, MIA3, GYS1, MAN1B1, TMPRSS4, SLC35B3, SUPT20HL2, R3HDM4, TFE3, TMEM169, NDST4, AK5, MOGAT3, CDC42EP5, MTX2, NT5C3B, RAP1B, STAT5A, PDPK1, FAM216B, PSENEN, MIPOL1, RPN2, FGF14,
FOXP2, ZFYVE27, ADM2, KCNE4, MAGEL2, CLN5, KCNAB1, EFNA5, MAP3K7, MMP1, CCDC186, C1orf54, KLHL15, SFTPD, SLC67A1, GNAI1, NUCB1, MFN1, LMAN2L, KLHDC10, CCNG1, OLFML2A, DDIT4, HOMER1, PLEKHM1,
ARRDC3, TMEM134, RNF216, JAZF1, MFN2, PHF3, COL3A1, EIF4A2, HAS2, RDH14, ZNF362, NKX3-2, TAF7, TCEAL4, SLC35E1, GALT, AMOTL1, PRKAR2A, SLC38A7, ADGRL1, HEXB, DOCK1, MAP3K6, JMY, PCDHB10,
TBL2

Gene list: GSE162892 4 V 2 ISOX HUMAN
Study: GSE162892
